Organism: Homo sapiens
Source: Enrichr library LINCS L1000 Chem Pert
Set type: genes differentially expressed after treatment with a drug or compound
Resource: https://clue.io/

Up-regulated or higher (58):
- ID2 (inhibitor of DNA binding 2)
- LYST (lysosomal trafficking regulator)
- ACAA1 (acetyl-CoA acyltransferase 1)
- LSS (lanosterol synthase)
- COBLL1 (cordon-bleu WH2 repeat protein like 1)
- ATP9A (ATPase phospholipid transporting 9A)
- GPX3 (glutathione peroxidase 3)
- HMGCS1 (3-hydroxy-3-methylglutaryl-CoA synthase 1)
- C5 (complement C5)
- FABP1 (fatty acid binding protein 1)
- C2CD2 (C2 calcium dependent domain containing 2)
- HMOX1 (heme oxygenase 1)
- UBE2L6 (ubiquitin conjugating enzyme E2 L6)
- SC5D (sterol-C5-desaturase)
- ST3GAL5 (ST3 beta-galactoside alpha-2,3-sialyltransferase 5)
- TTC3 (tetratricopeptide repeat domain 3)
- AKR1C2 (aldo-keto reductase family 1 member C2)
- GADD45B (growth arrest and DNA damage inducible beta)
- LIMCH1 (LIM and calponin homology domains 1)
- FZD5 (frizzled class receptor 5)
- HPGD (15-hydroxyprostaglandin dehydrogenase)
- FABP4 (fatty acid binding protein 4)
- CBS (cystathionine beta-synthase)
- PDZK1 (PDZ domain containing 1)
- ERBB2 (erb-b2 receptor tyrosine kinase 2)
- FADS2 (fatty acid desaturase 2)
- DAPK1 (death associated protein kinase 1)
- APOA1 (apolipoprotein A1)
- YPEL5 (yippee like 5)
- CEBPA (CCAAT enhancer binding protein alpha)
- AKR1C1 (aldo-keto reductase family 1 member C1)
- MSMO1 (methylsterol monooxygenase 1)
- EPHX1 (epoxide hydrolase 1)
- HMGCS2 (3-hydroxy-3-methylglutaryl-CoA synthase 2)
- FADS1 (fatty acid desaturase 1)
- HLA-C (major histocompatibility complex, class I, C)
- NDRG1 (N-myc downstream regulated 1)
- GDPD5 (glycerophosphodiester phosphodiesterase domain containing 5)
- ATP2B4 (ATPase plasma membrane Ca2+ transporting 4)
- GRB10 (growth factor receptor bound protein 10)
- SESN1 (sestrin 1)
- AGT (angiotensinogen)
- DDX17 (DEAD-box helicase 17)
- QPRT (quinolinate phosphoribosyltransferase)
- SLPI (secretory leukocyte peptidase inhibitor)
- SCD (stearoyl-CoA desaturase)
- TOX3 (TOX high mobility group box family member 3)
- MTSS1 (MTSS I-BAR domain containing 1)
- DHCR7 (7-dehydrocholesterol reductase)
- ERBB4 (erb-b2 receptor tyrosine kinase 4)
- RBP4 (retinol binding protein 4)
- CCDC92 (coiled-coil domain containing 92)
- APOE (apolipoprotein E)
- ACAT2 (acetyl-CoA acetyltransferase 2)
- VAT1 (vesicle amine transport 1)
- BEX3 (brain expressed X-linked 3)
- PGLS (6-phosphogluconolactonase)
- MVP (major vault protein)

Down-regulated or lower (52):
- ACOT9 (acyl-CoA thioesterase 9)
- BID (BH3 interacting domain death agonist)
- CA1 (carbonic anhydrase 1)
- CALML4 (calmodulin like 4)
- CEACAM6 (CEA cell adhesion molecule 6)
- CLDND1 (claudin domain containing 1)
- COL15A1 (collagen type XV alpha 1 chain)
- COL3A1 (collagen type III alpha 1 chain)
- CPOX (coproporphyrinogen oxidase)
- CRABP2 (cellular retinoic acid binding protein 2)
- CXCL1 (C-X-C motif chemokine ligand 1)
- CXCL5 (C-X-C motif chemokine ligand 5)
- CXCL8 (C-X-C motif chemokine ligand 8)
- CYBA (cytochrome b-245 alpha chain)
- DKK1 (dickkopf Wnt signaling pathway inhibitor 1)
- DUSP6 (dual specificity phosphatase 6)
- EDN3 (endothelin 3)
- ENC1 (ectodermal-neural cortex 1)
- ETV5 (ETS variant transcription factor 5)
- EVI2A (ecotropic viral integration site 2A)
- FUCA1 (alpha-L-fucosidase 1)
- HBD (hemoglobin subunit delta)
- ICAM1 (intercellular adhesion molecule 1)
- IER3 (immediate early response 3)
- LCN2 (lipocalin 2)
- LRRC59 (leucine rich repeat containing 59)
- LXN (latexin)
- MAFF (MAF bZIP transcription factor F)
- MAP2K3 (mitogen-activated protein kinase kinase 3)
- MLF1 (myeloid leukemia factor 1)
- MMP9 (matrix metallopeptidase 9)
- MT1E (metallothionein 1E)
- MT1X (metallothionein 1X)
- MXRA5 (matrix remodeling associated 5)
- NPY (neuropeptide Y)
- OAT (ornithine aminotransferase)
- PDE4A (phosphodiesterase 4A)
- PER2 (period circadian regulator 2)
- PHLDA1 (pleckstrin homology like domain family A member 1)
- PLBD1 (phospholipase B domain containing 1)
- RGCC (regulator of cell cycle)
- RNASE1 (ribonuclease A family member 1, pancreatic)
- RNASE6 (ribonuclease A family member 6)
- SELL (selectin L)
- SERPINE1 (serpin family E member 1)
- SLC16A3 (solute carrier family 16 member 3)
- SLC35B1 (solute carrier family 35 member B1)
- SLC6A14 (solute carrier family 6 member 14)
- SMS (spermine synthase)
- SPRY1 (sprouty RTK signaling antagonist 1)
- UCHL1 (ubiquitin C-terminal hydrolase L1)
- VCAN (versican)

Gene set: LJP005 HEPG2 24H-SB590885-0.37
